Organism: Mus musculus
Source: Enrichr library SysMyo Muscle Gene Sets
Set type: genes differentially expressed in disease samples or models against controls
Resource: http://sys-myo.rhcloud.com/

Up-regulated or higher (173):
Flad1 Dnttip1 Hsp25-ps1 Fam229a Arf4 Slurp1 Cdkn2d Rnd3 Klf1 Ak2 Zcwpw2 Tekt2 3110045C21Rik Mzf1 Itga2 Top2a Dgkq Itm2c Spink8 Crabp2 Pkmyt1 Wfdc1 Dyrk2 Grik5 Twf2
Gm19345 Ltc4s Nppc Scand1 Mt4 Rrm2 Ccdc88b Samd10 Mob2 Acads Unc119b Isyna1 Pom121l12 Cry2 Cars1 Magix Igfbp2 Efna1 Eeig1 Ero1b Pomt1 Klf5 Prrg2 Sac3d1 Tpsg1
Zfp61 Nfe2l1 Bcam Itpr2 Hira Cdk2ap2 Scgb1b27 Ppp1r27 Inava Gjb5 Tk1 Rsph6a Mfap2 Ift20 Snrpn Glrx Ccl6 Pnldc1 Thrsp Il33 Pfdn1 Rem1 Dpm2 Atp1a1 Kif6
Rps6kb2 Prm2 Slc72a1 Nkx2-5 Papss2 Ang2 Cst3 Actl10 Gpx1 Atp13a1 Themis3 Insyn2a Mrc1 Egfl8 Kcnj12 B3gnt8 Tlcd2 Ramp1 Cd200 Fitm1 Elfn2 Mbd3 Dse Dusp2 Kpna7
Fkbp7 Ncaph2 Ppp4c Ier2 Wdr1 Mdk Gsdme Fes Zswim4 Gm37233 Sertad3 Slc39a10 Fam3d Arhgef19 Gpr108 Ctdspl Rbp1 Tpgs1 Get3 Ttc5 Cdx2 Ddit3 Azin1 Ntmt1 Bloc1s4
Crmp1 Gm28050 Stip1 Xpo6 Slc41a2 Acoxl Tprn Pecam1 Trh Scrn2 1810055G02Rik Hsf5 Nol3 Flnc Rhoc Zfp428 Ppfibp2 Plcd1 Tns2 Gm26674 Egr1 Crem Msln Fads2b Dusp10
Ppcs Mst1r Gipc2 Crybb2 Dusp14 Gramd1a Zfp57 2900005J15Rik Tbx5 Pirb Adcy6 H19 Zar1 Dusp5 Gm13205 Abtb1 Gm4850 Drc8 Siglece Rasa3 Ctsf Mfng Prf1

Gene list: MGS921 Murine age7wk DNA electroporation v WT GSE6686
Study: GSE6686
